# CRCGN015_HEPG2_48H:P08

Organism: Homo sapiens
Source: Harmonizome dataset Carcinogenome Chemical Perturbation Carcinogenicity Signatures
Set type: small molecule perturbation
Association: gene-small molecule perturbation associations by differential expression of gene following small molecule perturbation
Measurement: gene expression by L1000 assay

4-aminodiphenyl 33.36 um perturbation at 48 h in HEPG2 (Carcinogenome)

Increased expression (22):
- CIAO3 (cytosolic iron-sulfur assembly component 3)
- PLEKHJ1 (pleckstrin homology domain containing J1)
- RARS1 (arginyl-tRNA synthetase 1)
- EDEM1 (ER degradation enhancing alpha-mannosidase like protein 1)
- PRKX (protein kinase cAMP-dependent X-linked catalytic subunit)
- SSBP2 (single stranded DNA binding protein 2)
- CRMP1 (collapsin response mediator protein 1)
- BRINP2 (BMP/retinoic acid inducible neural specific 2)
- RAG1 (recombination activating 1)
- WIF1 (Wnt inhibitory factor 1)
- NDST4 (N-deacetylase and N-sulfotransferase 4)
- PCDHA9 (protocadherin alpha 9)
- SLC25A20 (solute carrier family 25 member 20)
- GDPD3 (glycerophosphodiester phosphodiesterase domain containing 3)
- PIK3C2A (phosphatidylinositol-4-phosphate 3-kinase catalytic subunit type 2 alpha)
- CHAC1 (ChaC glutathione specific gamma-glutamylcyclotransferase 1)
- COL9A1 (collagen type IX alpha 1 chain)
- TKT (transketolase)
- MMP2 (matrix metallopeptidase 2)
- GADD45B (growth arrest and DNA damage inducible beta)
- PID1 (phosphotyrosine interaction domain containing 1)
- EBLN2 (endogenous Bornavirus like nucleoprotein 2)

Decreased expression (25):
CDKN1B, PUF60, PROM1, S100P, RPS4Y1, ALDH1A1, RHOB, HACD3, CEBPZ, ITFG1, MCM3, CTNNAL1, PIM2, GSDMD, ABL1, XPO6, RBM38, CH25H, SCRIB, CCN6, TEX10, MLC1, FOXJ3, GRINA, GPR183
